Organism: Homo sapiens
Source: Harmonizome dataset LINCS L1000 CMAP Signatures of Differentially Expressed Genes for Small Molecules
Set type: small molecule perturbation
Association: gene-small molecule associations by differential expression of gene following small molecule perturbation
Measurement: gene expression by L1000 assay

Increased expression (55):
MYL9, H2BC6, RGCC, JAG1, PTX3, H2BC5, H2AC8, TMEM158, LOXL2, WT1, TPSB2, H3C10, INHBB, TPM1, HMGCS2, EREG, TNNT1, KRT18, 1060P11.3, F13A1, NR2F1, GADD45A, AMIGO2, CD163, HMOX1,
H2AC6, MEIS2, SCD5, H2BC21, H2BC8, ITGA5, CCN2, DHRS2, H1-2, CCN1, HBB, TPSAB1, VSIG4, H2BC4, CHST15, C1QB, TGFB1, STAB1, PHLDA1, FSCN1, DPYSL3, H2BC9, CD9, H2BC12L, DKK1,
C1QA, H2BC7, FOSL1, ID1, EPHA2

Decreased expression (50):
- AGA (aspartylglucosaminidase)
- AKR1C1 (aldo-keto reductase family 1 member C1)
- AKR1C2 (aldo-keto reductase family 1 member C2)
- AKR1C3 (aldo-keto reductase family 1 member C3)
- ALG8 (ALG8 alpha-1,3-glucosyltransferase)
- ATAD2 (ATPase family AAA domain containing 2)
- CCDC86 (coiled-coil domain containing 86)
- CDC25A (cell division cycle 25A)
- CDC6 (cell division cycle 6)
- CDCA4 (cell division cycle associated 4)
- CDK1 (cyclin dependent kinase 1)
- CENPU (centromere protein U)
- CEP15 (centrosomal protein 15)
- CYP1B1 (cytochrome P450 family 1 subfamily B member 1)
- DDX17 (DEAD-box helicase 17)
- DTL (denticleless E3 ubiquitin protein ligase adapter)
- DUT (deoxyuridine triphosphatase)
- ESR1 (estrogen receptor 1)
- FANCI (FA complementation group I)
- FEN1 (flap structure-specific endonuclease 1)
- FIS1 (fission, mitochondrial 1)
- FMO2 (flavin containing dimethylaniline monoxygenase 2)
- GPNMB (glycoprotein nmb)
- HADH (hydroxyacyl-CoA dehydrogenase)
- KIF2C (kinesin family member 2C)
- MBP (myelin basic protein)
- MELK (maternal embryonic leucine zipper kinase)
- MUC1 (mucin 1, cell surface associated)
- MXRA5 (matrix remodeling associated 5)
- NRIP1 (nuclear receptor interacting protein 1)
- NUSAP1 (nucleolar and spindle associated protein 1)
- RETREG1 (reticulophagy regulator 1)
- RFC2 (replication factor C subunit 2)
- RFC3 (replication factor C subunit 3)
- RNASE4 (ribonuclease A family member 4)
- RRM1 (ribonucleotide reductase catalytic subunit M1)
- SCD (stearoyl-CoA desaturase)
- SHMT1 (serine hydroxymethyltransferase 1)
- SMC2 (structural maintenance of chromosomes 2)
- SRSF1 (serine and arginine rich splicing factor 1)
- TFPI2 (tissue factor pathway inhibitor 2)
- TMPO (thymopoietin)
- TOMM70 (translocase of outer mitochondrial membrane 70)
- TOP2A (DNA topoisomerase II alpha)
- TYMS (thymidylate synthetase)
- UBE2A (ubiquitin conjugating enzyme E2 A)
- UBE2C (ubiquitin conjugating enzyme E2 C)
- USP1 (ubiquitin specific peptidase 1)
- WFDC2 (WAP four-disulfide core domain 2)
- ZWINT (ZW10 interacting kinetochore protein)

Gene set: BRD-K27450477_-666_MCF7_24.0_h_10.0_um
